# K562 TRAMETINIB 10NM 24H

Organism: Homo sapiens
Source: Enrichr library Sciplex Drug Perturbation Signatures 2025
Set type: genes differentially expressed after treatment with a drug or compound
Resource: https://jaspar.elixir.no/

Up-regulated or higher (498):
TRIM33, KDM4B, CR1L, SLC4A1, SORCS1, SLC30A10, DENND1B, APLP2, MARK3, HBG2, R3HDM2, NRDC, ESYT2, HNRNPD, RREB1, DCAF6, PPP6R2, ERMAP, E2F7, GOLGA3, NUDT4, HCFC1, ENSA, UBR4, ANO10,
BCAT2, EGFL8, TMEM135, SEMA7A, ALAS2, EIF2AK4, PPP1R12A, PACSIN2, TRPM7, PGK1, GALNT11, CA8, MFSD2B, TNRC6A, SFTPA2, BCL2L13, NEBL, SNX4, CLIP1, DENND1A, ADD2, INPP5B, WNK1, RNF217, BLVRB,
TANC2, SRSF4, WDFY3, TFR2, CPED1, IKZF1, ANK1, RPS27A, WASL, KLF3, LGR4, NEB, KLHDC10, CC2D1A, BCAS3, MPHOSPH9, SASH1, SOS1, SLC25A1, PLEKHM2, OSBPL9, TBK1, MRPS18B, GPC5, BLM,
PHF19, HBE1, LYPLAL1, TAF4, XRCC6, MKLN1, RNF213, SLC2A1, MYO18B, GPCPD1, SPPL2A, AKAP9, NCOA1, ST8SIA6, FDPS, SLC7A11, LARP1, NEK1, ACBD3, YEATS2, RHAG, LUC7L, TMEM131L, CDC25C, SLC6A8,
TRIO, ZNF791, PROS1, GPR137, SHLD1, METAP1, ARID3A, ESPN, TANK, ZNF440, HBZ, AKR7A2, MYO18A, OS9, SETX, RAB11FIP2, RRM1, MAP4K3, CNOT6, DAPP1, DNAJC6, GDNF, CIRSR, PPP1R21, LMBR1,
EIF2S2, WDR45, GLCCI1, ZC3H13, TMEM164, PRC1, TRPS1, WWOX, ABHD5, JARID2, TYRO3, USP8, PLEKHA2, PHKB, GARRE1, OXCT1, NCALD, SECISBP2L, SWI5, ABRAXAS1, NCOA4, VPS13D, GMNN, ZNF292, UBAC1,
SH3GL1, FANCA, KYAT1, CDC123, ILF3, FDFT1, SEL1L3, ALOX5, GAK, POLK, PKN1, RFESD, FNDC3A, TMEM192, PPP3CC, NFATC2, BCORL1, ATM, TAOK1, CLCN3, ARPC5, TANGO2, SYNRG, THRB, MACO1,
KDM6B, PITX1, AGPAT4, PGLS, USP48, SPECC1, ELOB, P4HA1, H1-10, KLHL22, SOS2, CPEB4, COX8A, PLCB1, DENND4A, KDM3B, STK40, COG5, GALNT6, MSMO1, ATF5, SFXN5, RAD18, DBF4, NUCB1,
ZFR, MAP1B, ABCC4, TTC3, RHCE, KMT2C, RBL1, AP3D1, EIF2AK3, ICA1, EZR, RPS12, EZH1, MARCHF3, CAPZA2, HMGB2, SCG3, GAB2, RAB11FIP1, FBXO34, RHD, DMD, CTSD, BSG, KAT6A,
CADM2, DYNC2I1, CCS, ARHGAP15, COL18A1, DEPDC1B, TRIM24, CSDE1, SLC1A5, GALNTL6, PFKFB4, GSTK1, MAN2A1, CDYL, PROC, KAT2B, CLASP2, FAM178B, P4HB, NIPSNAP2, RPS21, ZNF273, ALDOC, GPATCH8, SCAP,
PPP2R5C, SLC33A1, GTF2IRD1, RNF216, COPB1, HBG1, SOSTDC1, SPTA1, BRAF, FBXO42, ZFPM1, CHCHD3, SSX2IP, NCOA6, CRKL, DARS1, RABGAP1L, RPS24, IL1R1, NUP160, TSG101, TESK2, PHGDH, SSH2, MAN2A2,
AP2A1, CMC4, EXOC2, CNOT10, KLF6, LARP4, LTBP1, USP32, CALM2, MOB1B, PSMA5, FARS2, USP34, CLTC, PPIG, ARHGAP35, RAPGEF2, TAL1, EXOC4, PIP5K1B, ZRANB2, TENM1, STARD9, GGA2, GOLGA2,
RBM25, SREBF2, GNPDA1, RPS8, CPQ, RAB1A, VPS41, RNF138, CLYBL, DMXL1, FOXO3, ARHGEF12, RSRP1, DCAF7, SNRPB, ANKRD12, MBD5, TRNAU1AP, ATXN7L1, SCIN, MGST3, PIGU, EDEM3, RNF215, YIPF4,
STX5, CCDC32, ATP6V0A1, SACK1A, HS2ST1, SURF4, ATAD2, SAMTOR, ZC3HAV1, HLCS, RAP1GAP, TFRC, SYBU, ACSS2, RELN, PCNT, ATF6B, NCAM2, FLOT2, CFAP97, SEC22A, SLC25A37, SS18L2, UBE3A, HECTD4,
AARS1, FBXL20, NMU, TCF7L2, FTO, DTL, HMBS, SMG1, FAM193A, GALNT2, XPO6, USP1, NUP133, ZFAND6, DDX17, RBM20, TGFBR1, PSME4, WASF2, PLEKHM3, SLC25A21, PDPK1, OAT, WDHD1, NIPA1,
TMPO, WDR70, PHIP, SESN2, GYPB, TAPBP, TBC1D22A, POTEF, PRDX5, EPB41, RBM12B, TESC, INSIG1, PTH2R, MLLT10, SLC44A5, CD58, GAPDH, ATG10, ETFA, TBC1D5, KEL, EIF2AK1, DNM2, VWDE,
MVD, ADNP, ZFPM2, PLD3, PPP1R12B, SPTB, RESF1, RIPOR3, HNRNPR, CHD1, ASH2L, NAPEPLD, HIP1, STIM1, BNIP3L, GNGT1, STRN3, HEMGN, HELZ, DHTKD1, EPC1, POFUT4, PRELID2, CRPPA, NPLOC4,
MYO9A, RTN4, HS3ST3A1, HERC2, ZNF274, RNF19A, GYPE, MTHFR, PTRH2, TMOD3, GDA, ACSM3, HBA2, WSB1, USP15, ATP6V1A, MTMR1, STMN1, TMCC1, DMXL2, TADA2A, ABCB10, GTF2IRD2B, RNASE3, BAZ2B,
COPA, PMS2, CLEC16A, TFDP2, OSBP2, SCAMP4, TUBB, SEPTIN6, RPS4X, GART, ELF2, MTOR, LTBP4, BTG1, NLRP1, ESCO1, ZBTB44, EPRS1, S100PBP, SPATS2, ZNF431, PCSK6, UBE2H, RBFOX2, ADAMTS6,
GSTP1, KMT2E, CD2AP, CNTNAP2, HPS4, BCAP29, NBEAL1, ROBO2, SQLE, BSDC1, RPS6KC1, DNM1L, N4BP2L2, ST3GAL2, SLC22A4, ACER3, SUMF1, HBA1, SUMO2, PIK3CA, FAXDC2, SPNS1, ARMC1

Down-regulated or lower (498):
PTPRB, GLUL, SHLD2, USP6NL, PKM, FBXL13, NF1, SLC2A3, KCTD11, STXBP5, TMBIM6, CEP170, DIAPH1, MACC1, MYADM, GTF2H1, NMT1, SELENOF, RUNX1, NR2F6, ASCC3, NUBPL, FLNA, PPA1, LRRC8B,
LAPTM5, UBAP2, OSBPL3, CAMKMT, METTL8, NQO2, VTA1, PPP6C, PIP4K2A, SH3GL3, LAPTM4B, PUM1, CUL2, OLA1, CMBL, DNAJB6, TNIK, PRKCI, SLTM, DAPK1, ERO1A, KANSL1, TM9SF4, DNAJC1, RHEB,
KIF14, SOX6, ARL15, FNBP4, USP3, TAF4B, ALG8, FAM13B, PLIN4, MEIS2, SMYD3, MAN1A1, SLC35F2, PIAS2, DROSHA, MACF1, CENPP, ATP6V0A2, NFATC3, PNPT1, H2AZ2, ASPM, GIPR, AGAP1, CSMD1,
RAD9A, GNB1, SIK3, HIBCH, EIF3A, SRFBP1, PPP2R5A, CDC42BPA, NVL, RAB28, MFSD12, FYCO1, ENO1, RC3H1, NUP214, ACACA, TPST2, PAN3, PSMA1, CHD7, TCERG1, TPR, LRP12, UBA6, QTMAN,
RPL28, AIG1, MTHFD1L, STAU1, ZC3HC1, ZCCHC7, UBXN7, UCHL5, KRT8, TMSB10, RBM28, CHST11, CAB39, PPIB, BCR, DIDO1, POM121C, PMEPA1, SUSD6, SUPT20H, ECD, STAT5A, LIMS1, SENP5, SLC30A6,
CDC37, MAP7, COA1, CSE1L, CCNY, NAV1, RHOH, EIF2B3, PIBF1, AHCTF1, ETV6, SORT1, FNDC3B, OPA3, TYW1, CAVIN1, HSP90AA1, GABRG3, ABCC1, NIPBL, PDLIM5, SFPQ, CELF1, CSNK1A1, AAK1,
SRRM1, IGF2BP1, RUVBL2, SBF2, YWHAG, BRCA1, NRIP1, RBMX, RARS1, ZDHHC9, MCPH1, RC3H2, RAP1B, WTAP, LRPPRC, CRLF3, SUSD1, FOXJ3, MSN, CALN1, SETD2, RSF1, NPEPPS, KMT2A, PTPN11,
QSER1, HOXB3, SAP130, BMP2K, ABHD2, KDELR1, FKBP5, KIF2A, DCHS2, CMIP, PKP4, GALNT15, GNL2, UQCRH, DTNBP1, KAZN, LRRFIP2, ANKRD28, CAPZA1, TIMP1, TFCP2, SDHB, FANCI, DIP2B, FGF13,
RFX2, CNKSR3, GMPR, CCDC57, CTSC, GSE1, PHF14, TMEM181, BRIP1, FUBP3, ZMYND8, RALY, TPM3, BRI3BP, PLCL1, ARHGAP18, COP1, PRRC2B, SNX9, ZYG11A, TAF1D, ADGRB3, SIMC1, PHACTR2, PTGES3,
PHF21A, VPS53, PTK2, XRCC2, RASSF3, STIL, SPTBN1, DLGAP3, NOL9, EDARADD, MDN1, NFATC2IP, LATS1, NOSTRIN, AGPAT5, MAML2, ZBTB11, CFAP161, UBE3C, P2RX1, PI4KA, RHBDD2, SF3A3, TOP2A, GCN1,
SEPTIN7, QKI, ZC3H4, UBR3, MBNL1, LARS2, TFPI, GFPT1, SYNCRIP, NFIA, SUCLG1, VWA8, LARP4B, GPHN, CNST, HSPD1, COMT, VCL, ZDHHC14, SETD5, LRIF1, WDFY2, ZNF280B, PPP1R9B, FSCN1,
MBOAT7, CALU, MPZL1, ITCH, PA2G4, IKBKB, AFDN, NAA25, USP20, STAT5B, ADAMTS3, ST6GAL1, CERS6, LRBA, EXOSC10, SET, CUL1, CELF2, KDM5B, ASPH, PRKCB, SPIDR, TOP2B, RPL23A, RNGTT,
EEF1D, ODR4, ADAMTS14, RHOT1, SRPK2, CENPF, ANKRD17, STEAP1B, SLCO2B1, WDR26, TBL1XR1, LYN, EYA3, HEATR1, PUM3, JMJD1C, TOR1AIP2, RCSD1, SBNO1, MED13L, RSL1D1, RAB11FIP3, STON2, SPRED2, MYO3B,
PSMD14, KHDC4, FUS, EVL, CREB3L1, RAD51B, NSMAF, ITPR1, PRKCA, AHI1, BCOR, SH2B3, TAGLN2, CDC14A, CCDC91, PHLPP1, BACH2, SRRM2, SIPA1L3, ABL1, GATAD2B, PPP2R2A, ZNF800, VKORC1L1, PRRC2C,
RPL7L1, ARHGAP24, STRIP2, ARL13B, HERC4, SCLT1, CBFA2T3, CDCP1, ATP2A3, IMMP2L, TCF20, IGF2BP3, TNPO1, AMFR, ANK3, FLNB, NR6A1, TNRC18, VIM, SINHCAF, MEF2C, TCF3, PRKRIP1, AATF, PARD3,
EIF4G3, ALDH1A2, PDS5A, MYO16, CBFB, SMAD3, TTC17, CEP85L, SEPTIN9, PTGER3, DSTYK, SRSF10, ASH1L, POLR1B, DNAJC2, KPNB1, PPM1F, ZEB2, BCL2L1, MSI2, CCT3, TRAK1, MUSK, SLC6A6, HMBOX1,
HOOK3, AFF1, FAF1, GPBP1L1, YDJC, TRIM44, TAF15, DOCK8, MTDH, YWHAE, CHD4, VAPA, CYFIP1, QPCTL, CCT5, GTF2I, DCAF10, RAB10, TNPO3, CARD11, TAF3, MLEC, SCAF4, XRN2, RNF24,
PPARGC1B, MTX2, GATAD2A, EIF3M, NAA15, E2F3, CCM2, CHD9, TNFAIP8, RPLP2, KCNQ5, ATG7, CEP85, RERE, SIRAL2, MYB, TAPT1, TNKS, IGF2BP2, ATF7IP2, CFLAR, CDR2, PRAME, SAMSN1, ANKRD11,
SAMD4A, ARHGAP6, RCC1, CSPP1, CLIC1, R3HDM1, NUP205, MED27, MAP3K20, YES1, SLC25A13, REV3L, FOXK1, ARID1B, DDX46, NFAT5, GRAP2, PTPN7, PRPF40A, ARIH2, HM13, MGAT5, MRPS27, GAN, PDS5B,
TAOK3, RAI14, SRPK1, FBXW11, CCNI, SIPA1L1, GFOD1, H4C8, TJP1, UNC13D, STAT3, PARPBP, PXDN, SCAF8, CAPN2, PPM1G, RPF2, SMARCC1, TTC21B, ATP5MJ, NUCKS1, LIN28B, ADGRV1
